Organism: Homo sapiens
Source: Harmonizome dataset LINCS L1000 CMAP CRISPR Knockout Consensus Signatures
Set type: gene perturbation
Association: gene-gene associations by differential expression of gene A following perturbation of gene B
Measurement: gene expression by L1000 assay

Increased expression (249):
RPS4Y1, TFPI, AKAP12, MAOA, HMGCS1, PPARG, NUDT9, LCP1, MAGEA3, TMEM100, GNG11, MAGEA12, ASCL1, FABP1, MGP, GNAS, SLC26A3, DHRS2, PEG3, FBXO11, ZBTB10, FABP7, SOBP, FERMT2, PRAME,
FAR2, NT5E, DMBT1, AKAP8, CHRDL1, PKIA, SYNGR3, SCRG1, BEX1, SRPX, AK4, C7, PDIA3, LRP4, PITX3, SLC26A2, NRN1, HEY1, TRIM9, IFI6, DIO2, ACSL3, LAMB1, HOMER1, ARHGAP6,
MYH11, ATP1B3, MMP16, MCAM, MT1M, EDN3, MYLK, GNAQ, CD93, ACTG2, MATN2, KCNJ16, DMD, IL6ST, TYRP1, MEN1, GLDC, OPN3, CCL21, BCAT1, IGFBP5, TMEM255A, HSD17B2, SATB2, PNMA2,
CNR1, TIMP4, HERC5, CHST7, SP110, SPARCL1, FKBP5, SLC4A4, FCGBP, AQP4, PALLD, CLCA1, LMO3, TOMM20, RAB8B, MGLL, TSPAN13, BCHE, HS2ST1, CXCL2, RAD23B, LSM5, TEX10, TXNIP, GSTM3,
WASL, PTGIS, SPAG16, TMED5, ISG15, NLGN4X, CRABP1, RXYLT1, PTHLH, SYT11, GSDME, SPRED2, SPINK1, LAMA4, PMP2, TGFBR3, SGCG, VWF, CLDN5, APOD, ZFPM2, RCAN1, KLF9, ADGRB3, ZG16,
NR2F2, MEP1A, PABPC3, TOX3, ACKR1, HSPA5, APOLD1, PDE3B, ACTA2, CPM, SPARC, S100A10, S100B, CSPG5, DEFA5, QPRT, SYT17, PCTP, AP2B1, TUBB2B, SCN3A, PLA2G5, FEZ1, WIF1, CEACAM7,
DNTT, DNAJB4, CA4, TCAF1, GOLIM4, MAB21L1, NFAT5, ATIC, FNBP1L, EIF2S3, LIMCH1, TRAPPC3, PAPSS2, CDH5, PAQR3, STARD13, ABCG2, EDNRB, RPS27L, SUSD5, NKX2-1, MAGEA1, GAP43, RTRAF, PLOD2,
ADO, GNG5, PIK3R1, DPP6, ADH1C, CD200, THSD7A, CHST3, GSTZ1, BARD1, LPP, CCNI, CPVL, SLC6A4, HILPDA, HSPA1A, DPYSL4, SFTPA2, GSPT2, EIF1AY, TMEM33, DTNA, NFIB, PCDH17, OGN,
OLFM1, NRCAM, NEAT1, SELL, VAPA, CNOT4, JPT1, PTGER4, TRAF4, PEX26, NCAM1, C4BPA, ZMAT3, MT1X, NEFH, TIMM9, MRPS28, SNAP25, SEMA5A, NHS, SI, TMT1A, MAB21L2, E2F2, ELF5,
ESD, TCF21, QKI, CCT2, LSAMP, ITGAV, MT1HL1, CHRNA3, ESF1, CYRIA, PDS5B, EGR2, RIOX2, REV3L, SH3GL2, NOVA1, MTTP, EPS8, CHRNA9, RPL26L1, GRIA1, HSPA8, HSPD1, KRT20

Decreased expression (249):
CHAC1, MAP7, CHI3L1, CA2, PERP, PRDX2, S100A4, GJA1, ZNF395, CXCL9, RGCC, TPD52L1, TXLNA, KRT17, PYCARD, PDZK1IP1, TNFSF10, KLK6, CRISP3, KLK10, MAP3K5, HSPB1, CRABP2, BMP4, LCN2,
PLAU, PITX1, CITED2, KLK8, ALDH1A1, RRAGA, CXCL10, AKR1C3, TRIM29, TACSTD2, GAS6, MSLN, SLPI, CPB1, NT5DC2, CTBP2, NHERF1, STC1, FOLR1, CD9, KRT16, FIS1, LTF, PPL, CFB,
PRTN3, CXCL1, CPA3, TM7SF2, PLXNC1, TPSAB1, ALDH2, CELSR1, TRIB2, AHNAK2, LRRC15, HOXB2, MUC16, SCGB1D2, HBD, MMP11, EPHX1, AZGP1, FCER1A, IDH2, KLHL21, KLK7, PIEZO1, QPCT, CCL2,
SULF1, CSTA, EPS8L2, TNFAIP2, SDC1, ABLIM1, TOB1, SCGB2A1, ECM1, WFDC2, S100A8, ZDHHC6, ELANE, KRT6A, SPINT1, AMPD3, SCD, CHST15, IPO13, LOX, PPFIA1, ISYNA1, BLVRB, XIC, CKAP4,
KLK11, H1-0, ADAM28, IFITM1, BTF3P11, SOD2, CXCL11, TNNT1, SPON2, BIK, CCR2, GALNT3, P4HTM, SEPTIN10, DSG3, SPON1, DOCK9, ATP8B1, FAM117A, TBC1D16, SLC38A1, FOCAD, STC2, COL4A5, KIAA0930,
SIK1, SHMT2, SERPINB3, BHLHE41, CSK, CYBA, ALDH3A1, AK1, BCL2L1, RXRA, MYBL1, AUTS2, PAEP, TLN1, GSTP1, RNH1, ESRP1, PFKM, STEAP1, IRF1, MBL2, SERPINB5, HP, CST7, CD74,
LSR, TSPO, CASP10, TM4SF1, H1-2, ARID1A, RRS1, REC8, S100A2, SYNE3, MNDA, CD84, NPAS2, RHOD, RPL10, CDKN1C, ITGB4, POLR2L, PI3, SOX9, SPRR3, TMC6, PXN, PSPH, BCL11A,
ST6GALNAC2, NFE2, CD46, CHKB, RHOB, COXFA4L2, SERPING1, ASNS, TGM3, KANK1, MRPS10, ZDHHC11, REXO2, MYRF, TGFB1, DCAF10, LRIG1, CD40, IFRD1, RBM38, RUNX3, POU2AF1, GRIA2, AKT1, DSE,
RIPK4, ANXA1, KAZN, CSF2RB, EZR, ARNT2, FTL, PSTPIP2, EPCAM, NR4A2, CEL, BGN, HEBP2, TST, OSBPL3, CLDN1, JCHAIN, PKP4, KRT19, COL10A1, BAG1, MEIS1, MAD1L1, HLA-DPA1, ASS1,
CYP4F3, CRCT1, NXN, ECHDC2, FCGR3B, FBXL5, FRMD4B, TMEM45A, RAP2B, SERPINA5, CDH1, MOSPD1, TNK2, RARRES2, SIRT3, ZNF160, SPAG1, PKM, P3H2, SLC1A5, PLEK, MZB1, CTSK, TUBA4A

Gene list: ALOX5
arachidonate 5-lipoxygenase. This gene encodes a member of the lipoxygenase gene family and plays a dual role in the synthesis of leukotrienes from arachidonic acid. The encoded protein, which is expressed specifically in bone marrow-derived cells, catalyzes the conversion of arachidonic acid to 5(S)-hydroperoxy-6-trans-8,11,14-cis-eicosatetraenoic acid, and further to the allylic epoxide 5(S)-trans-7,9-trans-11,14-cis-eicosatetrenoic acid (leukotriene A4). Leukotrienes are important mediators of a number of inflammatory and allergic conditions. Mutations in the promoter region of this gene lead to a diminished response to antileukotriene drugs used in the treatment of asthma and may also be associated with atherosclerosis and several cancers. Alternatively spliced transcript variants encoding different isoforms have been found for this gene. [provided by RefSeq, Jan 2012] (NCBI Entrez Gene Database, 240)
Link: https://ncbi.nlm.nih.gov/gene/240
